Ror2 Revealed Module Non-Canonical GSE74383 1
Homo sapiens, Enrichr library RNAseq Automatic GEO Signatures Human

Study: GSE74383
Set type: genes differentially expressed between conditions of a GEO RNA-seq study

Up-regulated or higher (250):
VIL1 P2RX4 UPP1 MTCO1P2 GALM LGR4 NKAIN1 BACE1 HOXA5 L1CAM LPCAT2 RIN3 CAMK1D MTRNR2L8 GALNT16 UBL3 SLC25A43 PLEKHG1 PGF TRGC1 FAM133A ITGB6 BMI1 ANKRD24 SLCO2A1
ADM RHOU RALB TSPAN2 AFAP1L2 CAT MATN3 FAM171B TCIM STXBP5 SALL4 STON1 AS3MT FYN ENTPD3 HSPB8 TRGV9 ALDH3B1 DEGS1 HNF4G SLC41A2 SYNPO CTSZ RNF145 ADGRG6
NDRG4 BAK1 FAM47E-STBD1 ELOVL5 DPY19L2 ZNF618 LRFN4 DPY19L2P1 GLRX5 TRPC1 RAB6B ATP6V1C2 MAPK4 ME2 PCLO FERMT1 SEPTIN6 RP5-862P8.2 REL CH507-42P11.8 ADA ABCG2 PON2 EEIG2 RUFY3
GPRIN3 CLU PLEKHA2 PLOD2 CLYBL MTND2P28 SEPTIN11 CCNB1IP1 CD109 FN1 OPTN BEND7 LCP1 FAM107B HMCN1 RNF152 IFT57 CD81 SHISA2 UNC13D NCOA4 MEIS2 SEL1L3 TFPI SEPHS1
CADM1 HACD1 PPP1R9A GAL KCNJ5-AS1 ZFP36L2 SPMIP11 NT5E ATP11C FGF18 SLC9B2 STBD1 ONECUT2 SH3KBP1 PRTG BMP1 DENND2C IRF6 AC008069.2 NECAB1 WASHC2C SRI RAB15 NPNT IGHG1
ACAA2 PGM2L1 PDE5A SLC16A1 SPINK5 C12orf75 HEY1 UPK3A CNNM1 RP11-903H12.5 HES1 CEMP1 RCN1 RPL22L1 RBM43 CORO2A SH3TC1 DTX4 MME HPCAL1 RP11-613M10.8 RHBG MYORG SYT10 CCDC68
TBX3 PARVB TRPV6 CPNE4 NFASC AC010980.2 CILP2 SERPINH1 CTRB2 RIPK4 RYR2 DIO2 NRP1 PPP1R3C AR CD59 FUT8 TBC1D1 WASF1 TRIP6 WIPF1 MEGF9 FEZ2 PCSK6 SCN1B
ARHGAP12 FREM2 ACAT1 PRXL2A HERC3 LYPD6 BASP1 ZNF22 NR3C1 GLRX SLC30A9 SERPINB1 ERC2 SSPN ACKR3 SUSD1 ZKSCAN1 CYP51A1 MYO16 MARCHF8 BRI3 ADGRD1 NBEA CHPT1 ZNF486
MERTK SLC4A8 SYT12 FOSL2 GPR155 PLXNA2 SOBP RASGRP1 ROR2 KCNJ3 HLA-C TP63 LYPD1 BAMBI ITPK1 FAT1 GALNT3 AUTS2 IL15RA C2orf72 GDPD5 CPE HS6ST2 MALRD1 RIMS2
FLT3 MTARC1 CHPF LAMA3 TIMM23 LAMC1 NTN4 GATA4 CYP24A1 EPHA4 LOXL2 SLCO2B1 GNG4 RHOD CTSC SMAP1 GSTM3 PPP1R14B PM20D2 NUAK1 AMER2 WNT11 ICA1L HOXB9 THADA

Down-regulated or lower (250):
ABCA12, ACOT7, ACSS1, ADAMTS15, AGR2, AGR3, AKR1A1, AKR1C2, ALCAM, AMOT, AMPH, ANXA1, AP000687.1, APBA1, APBB3, AREG, ARHGEF37, ARID1A, ARSJ, ATP1B1, ATP2C2, ATP5IF1, ATP6V0B, ATP6V0D2, ATXN1,
B3GALNT1, B3GALT5, BCL2L1, BLVRA, BMP4, BMP6, BMP7, BNIPL, BRINP2, BTG3, BTNL9, C1orf226, C1QTNF9B, C3orf70, C6orf141, C9orf152, CA2, CALML5, CCNL2, CD302, CD44, CDK11A, CDK11B, CDK14, CEACAM5,
CEP15, CEP85, CFAP119, CH507-9B2.1, CLIC3, CMAHP, CMYA5, CNKSR1, CNOT8, COL12A1, COPG2, CPHL1P, CREB3L4, CRISP3, CTC-359D24.3, CTD-2319I12.10, CYP2J2, DCAF12L2, DCLK1, DDAH1, DDI2, DHFR, DIRAS2, DNAJA4, DNM1,
DOCK10, DUSP4, EEF1GP4, EGR3, ELAPOR1, ELOVL2, EMP2, ENO1, EPB41L4A, EPS8L1, EYA4, FAT4, FBXO27, FIGN, FOXJ3, FSIP1, FZD4, GLRA3, GNA14, GNB1, GRIA2, GRIK3, GTF3C1, HEY2, HOXD8,
HSH2D, IFNLR1, IGFBP3, IGFBP5, INTS11, ISOC1, JAK2, KRT15, KRT23, LMBR1, LRP1B, LY6E, LY6G5B, MACC1, MAP3K6, MCHR2, MCM3AP, MPP2, MROH6, MTOR, MTURN, MUC1, MUC2, MUC5AC, MUC5B,
MYO10, MZB1, NAB2, NCDN, NFIL3, NFYC, NHERF2, NOS1AP, NR4A2, NTN1, OSMR, PCDHA13, PCDHA6, PCDHA7, PCDHB2, PCDHB3, PCDHB4, PCDHB5, PCDHGA1, PCDHGA2, PCNT, PDE1A, PDXK, PFKL, PGR,
PHF13, PIK3R3, PKHD1L1, PKIB, PKP1, PLCB4, PLD1, PPFIA3, PPM1L, PRG4, PROB1, PRRT3, PTAR1, PTP4A2, PTPRN2, RAD54L, RBBP4, RERG, RGS22, RIMS1, RLN2, RNF32, RP11-295K3.1, RP11-540D14.8, RP11-598P20.5,
RP11-876N24.1, RTEL1, S100A14, S100A16, SCMH1, SCUBE2, SDC2, SDR16C5, SECISBP2L, SELENBP1, SEMA4A, SEMA5A, SEPTIN5, SERINC5, SFXN2, SGK3, SHC4, SHH, SLC2A1, SLC35C1, SLC35E2B, SLC37A1, SLC37A3, SLC38A1, SLC44A5,
SLC5A12, SLC9A2, SLITRK5, SMAP2, SMIM11, SORCS2, SPDEF, SPTSSB, SRRM1, SRSF4, ST8SIA4, SULF1, SYBU, SYCP1, SYTL1, SYTL4, TACR3, TBC1D9, TCAF1, TFF3, THSD4, TIAM1, TJP2, TLE1, TLE1P1,
TMEM26, TMTC1, TNFRSF19, TPBG, TPR, TRAM1L1, TRIM3, TSPAN12, TST, TTC39A, TUBBP5, TUT4, TXLNA, U2AF1, UBE2J2, UGDH, VAV3, VPS37B, WASF2, WWP1, ZG16B, ZNF583, ZNF625, ZNF69, ZSWIM5
